BRD-K42754852
Homo sapiens, Harmonizome dataset LINCS L1000 CMAP Chemical Perturbation Consensus Signatures

Set type: small molecule perturbation
Association: gene-small molecule associations by differential expression of gene following small molecule perturbation
Measurement: gene expression by L1000 assay

Increased expression (168):
ARHGAP1, PAAF1, POLA1, CDC16, MAN2B2, MAPRE1, CCN3, ARHGAP15, CARD8, TESMIN, KLHL9, PUDP, CD53, RBM6, CD86, TMEM258, C9orf40, ASXL2, PLEK, MALT1, ALG8, QRICH1, CLDN10, PFDN1, P2RY14,
ZFP64, HLA-DRB1, QTMAN, SATB2, HLA-DRA, CFAP70, PIP4K2A, MRPL44, NEK4, CRYZL1, ARAP2, TTC27, HCLS1, MFF, POP5, DHX57, UNC119B, ZNF552, GAL3ST4, VPS33A, SAE1, SEC61A2, PLEKHF2, QDPR, VRK2,
GLT8D1, AP4S1, PRDX4, EPOR, TDP1, PSMB9, ZNF304, CDH6, TSPAN12, MSRB2, MAGEA10, COPS2, DROSHA, SAXO6, ZFYVE26, PRDX6, GPR65, MTERF1, FHOD3, ABCC4, ACOX3, TMEM242, KRT10, ZBTB39, SMARCAL1,
ADAMTSL3, SPCS1, KAT7, PDZD8, LETM1, OSBPL9, SP140L, NPC2, LTA4H, APOO, AOC4P, SLC25A23, TRMT1L, TLR7, RBBP7, PSME1, GRSF1, PSMD14, ZNF16, BORA, PTER, ORC3, CYP7B1, LSM3, ALAD,
UBL3, PHF11, SORD, C3, ASMT, LDAH, ACTR8, BMP2K, TLR3, ATM, CD48, LRBA, CD40, STX17, TYW1, FASLG, EGOT, MYOT, STXBP6, PHF21A, ZBTB10, NUDT13, R3HDM1, TMLHE, GLRX5,
RCHY1, HMGN2, SNRPD2, CXCL10, DET1, MYH6, LRRC1, INTS14, SLC30A9, CXCL11, DERA, SEC11A, GNAQ, POLR2G, RTP4, FAF1, ATP5PD, MPP1, FIRRM, CPLX2, CDKL1, KIF18A, LARGE1, GLMN, SNX24,
RARRES2, TFG, PCTP, CCNG1, SERPINB1, IK, SMG8, DOCK2, CCL11, JADE3, PTGES3, SLAMF8, WDR48, BTN3A2, HOXA11, RAP1GDS1, ZNF639, NUDT6

Decreased expression (285):
PEPD, MAPK8IP3, SLC6A20, LPAR2, CABIN1, TRAF4, LTB4R, ENG, OGDH, KDM6B, PTGS2, FOXI1, GFOD2, TRABD, TNK2, SH2B2, PTK2B, SPHK1, ADAM15, KIRREL1, CLCN7, AHDC1, GSTZ1, GCKR, SMOX,
UBQLN4, SH2B1, PAX7, POLR1B, VPS37B, RGS17, ETV5, SPI1, CAV2, ZNF721, OR10J1, EGR1, CLDN18, SGTA, BAIAP2L2, EPHB4, ZNF3, EPHB1, RALGDS, CAPN15, CDON, RHOT2, RHBG, TFF2, COL9A1,
KRT85, UPP1, SMARCB1, DNMT3L, ABCB8, ZFP36, MROH7, R3HDM4, RHBDD3, ZNF611, PRKCE, SUPT5H, EFHD2, SNCB, GMIP, TMEM259, AZGP1, PXDC1, DPY19L1, GSTT1, RGS6, ATP8B1, HAUS2, TSPAN5, CENPBD2P,
MFSD11, DGKZ, AP5Z1, G0S2, CUX2, TM4SF4, VASH2, CCDC47, PPP2R5B, MTTP, PKD1, CHRM4, RNF24, ESF1, TFAP2B, PTHLH, DCAF15, F12, DLGAP4, TNPO1, HIP1R, HSF4, KPNA1, SGSM3, PRKAR1B,
RNF216, MMP15, ITGA5, SUPT6H, LGI2, NOVA2, NBEAL2, MAP3K11, BMP10, KRT35, INTS1, ARFGAP3, ARSJ, LCAT, IL17RC, BET1L, ADGRL1, XRCC2, ZP2, EMILIN1, MCL1, HOMER3, SLC25A22, NRN1, NPC1L1,
ISG20L2, CSNK1G2, DUSP6, CLASRP, RFNG, FBXW12, TMEM51, SPTB, ELOVL6, GNG13, HGS, TBC1D8, DLST, CLDN14, PLXNB3, GALNT8, ZNF654, ARHGAP4, ZNF701, NPFFR1, ZNF160, DIP2A, GRK2, PROX1, LMNA,
C1orf216, RUSF1, SF3A2, FBXW7, WLS, DNASE1, ABHD17A, TMEM53, MYO9B, PES1, PODNL1, DOHH, PCDHGA3, ELAC2, PGPEP1, LSG1, DDX51, POU5F1P3, TUFM, REX1BD, OR7A17, ILKAP, CNOT3, NFIC, ARHGEF11,
ANPEP, ITGA10, CBX4, TAOK1, COL11A2, PRR11, PLEKHO1, PLK3, IFNW1, E4F1, CACNA1I, CD44, ARID5A, XAB2, GAS8-AS1, INTS15, FHOD1, HK3, SLC25A10, ZNF778, MAP1S, DRC4, MAPK8IP2, GCGR, CAMTA2,
PRR36, OR3A1, CACNG4, ZYX, PCDHGC3, RASL10A, WASL, CHMP1A, POLR2J4, ABCC3, PPP4C, HAPLN1, PCDH9, NOL3, LIF, PHLDA2, HBB, AKR7A3, HYAL1, BRD4, ATOSB, TLE5, PPFIA4, ZDHHC8BP, CAMSAP2,
DUSP2, CSNK1E, RHBDL1, LAMB4, ACAN, DNASE1L2, SCAMP4, RIMS1, SUN1, MAP3K3, TPRA1, GRIN2C, TFAP2A, ST3GAL1, GAS2L1, SLC67A1, TSSC4, EGR3, SMAD5-AS1, EFCC1, FKBP8, ATP6V0A4, CNMD, PTGER1, COL18A1,
CYP2D7, GRINA, KIF3B, GTF2H2B, THRB, SIGIRR, CYP4F2, ANK3, GPD1, G6PD, OPCML, APOBR, MEGF6, TM4SF20, GRIN2A, LYPLA2, MAPKBP1, PODXL2, DUS2, CSNK1D, ALOXE3, ATP6V0B, GS1-600G8.3, CPTP, ATP6V0C,
DLX4, RFX1, RANGAP1, KHK, FGF18, RNF40, KRT81, SBNO2, KCNE1, HNRNPA3
